Organism: Homo sapiens
Source: Enrichr library LINCS L1000 Chem Pert
Set type: genes differentially expressed after treatment with a drug or compound
Resource: https://clue.io/

Up-regulated or higher (79):
- GPER1 (G protein-coupled estrogen receptor 1)
- MTERF4 (mitochondrial transcription termination factor 4)
- SYNRG (synergin gamma)
- ARHGAP33 (Rho GTPase activating protein 33)
- HSP90B1 (heat shock protein 90 beta family member 1)
- CRISP3 (cysteine rich secretory protein 3)
- ETV2 (ETS variant transcription factor 2)
- NRP1 (neuropilin 1)
- LSR (lipolysis stimulated lipoprotein receptor)
- CETN1 (centrin 1)
- SULT1E1 (sulfotransferase family 1E member 1)
- COCH (cochlin)
- GTF2H2B (general transcription factor IIH subunit 2B (pseudogene))
- FZR1 (fizzy and cell division cycle 20 related 1)
- DLGAP2 (DLG associated protein 2)
- PRDX4 (peroxiredoxin 4)
- DCAF11 (DDB1 and CUL4 associated factor 11)
- CAPN10 (calpain 10)
- COPS8 (COP9 signalosome subunit 8)
- COPS7B (COP9 signalosome subunit 7B)
- NR4A1 (nuclear receptor subfamily 4 group A member 1)
- ZNF586 (zinc finger protein 586)
- GNAI2 (G protein subunit alpha i2)
- LOC100508797
- ARHGEF17 (Rho guanine nucleotide exchange factor 17)
- MTMR7 (myotubularin related protein 7)
- ADARB1 (adenosine deaminase RNA specific B1)
- CCND2 (cyclin D2)
- TCFL5 (transcription factor like 5)
- ARID1A (AT-rich interaction domain 1A)
- COX7B (cytochrome c oxidase subunit 7B)
- CALY (calcyon neuron specific vesicular protein)
- PPIA (peptidylprolyl isomerase A)
- CCNC (cyclin C)
- HESX1 (HESX homeobox 1)
- MPP3 (MAGUK p55 scaffold protein 3)
- NAP1L1 (nucleosome assembly protein 1 like 1)
- GP2 (glycoprotein 2)
- NCR3 (natural cytotoxicity triggering receptor 3)
- MRFAP1L1 (Morf4 family associated protein 1 like 1)
- ITGA2B (integrin subunit alpha 2b)
- EN1 (engrailed homeobox 1)
- AGPAT1 (1-acylglycerol-3-phosphate O-acyltransferase 1)
- ARL2BP (ARF like GTPase 2 binding protein)
- EHD3 (EH domain containing 3)
- CA3 (carbonic anhydrase 3)
- HSPG2 (heparan sulfate proteoglycan 2)
- INHBE (inhibin subunit beta E)
- HUS1 (HUS1 checkpoint clamp component)
- GULP1 (GULP PTB domain containing engulfment adaptor 1)
- MAP2K2 (mitogen-activated protein kinase kinase 2)
- ICA1 (islet cell autoantigen 1)
- GJD2 (gap junction protein delta 2)
- LOC145678
- ZKSCAN4 (zinc finger with KRAB and SCAN domains 4)
- TBC1D13 (TBC1 domain family member 13)
- PTGES (prostaglandin E synthase)
- OAZ2 (ornithine decarboxylase antizyme 2)
- DNAJB2 (DnaJ heat shock protein family (Hsp40) member B2)
- TGM3 (transglutaminase 3)
- SMC1A (structural maintenance of chromosomes 1A)
- COX7A2 (cytochrome c oxidase subunit 7A2)
- FERMT2 (FERM domain containing kindlin 2)
- MT1G (metallothionein 1G)
- PREPL (prolyl endopeptidase like)
- MSH6 (mutS homolog 6)
- HSPH1 (heat shock protein family H (Hsp110) member 1)
- WDR59 (WD repeat domain 59)
- KCND2 (potassium voltage-gated channel subfamily D member 2)
- KLHL26 (kelch like family member 26)
- ACSF2 (acyl-CoA synthetase family member 2)
- NBR1 (NBR1 autophagy cargo receptor)
- ERG28 (ergosterol biosynthesis 28 homolog)
- DICER1 (dicer 1, ribonuclease III)
- HIGD2A (HIG1 hypoxia inducible domain family member 2A)
- PPP2R5B (protein phosphatase 2 regulatory subunit B'beta)
- MTHFR (methylenetetrahydrofolate reductase)
- KAT8 (lysine acetyltransferase 8)
- MEIS3P1 (Meis homeobox 3 pseudogene 1)

Down-regulated or lower (95):
- ABCA4 (ATP binding cassette subfamily A member 4)
- ABCG1 (ATP binding cassette subfamily G member 1)
- ABLIM1 (actin binding LIM protein 1)
- ACAT1 (acetyl-CoA acetyltransferase 1)
- ADH5 (alcohol dehydrogenase 5 (class III), chi polypeptide)
- ADRA1A (adrenoceptor alpha 1A)
- ADRB2 (adrenoceptor beta 2)
- ADRB3 (adrenoceptor beta 3)
- AMACR (alpha-methylacyl-CoA racemase)
- AMDHD2 (amidohydrolase domain containing 2)
- AMZ2 (archaelysin family metallopeptidase 2)
- APC2 (APC regulator of Wnt signaling pathway 2)
- APOL5 (apolipoprotein L5)
- ARF1 (ARF GTPase 1)
- ARID5B (AT-rich interaction domain 5B)
- ASRGL1 (asparaginase and isoaspartyl peptidase 1)
- ATP5MG (ATP synthase membrane subunit g)
- BCR (BCR activator of RhoGEF and GTPase)
- BHLHE40 (basic helix-loop-helix family member e40)
- BID (BH3 interacting domain death agonist)
- C11orf71 (chromosome 11 open reading frame 71)
- C14orf93 (chromosome 14 open reading frame 93)
- C2 (complement C2)
- CCDC144A (coiled-coil domain containing 144A)
- CCL18 (C-C motif chemokine ligand 18)
- CCL5 (C-C motif chemokine ligand 5)
- CD320 (CD320 molecule)
- CDC40 (cell division cycle 40)
- CDHR1 (cadherin related family member 1)
- CHMP6 (charged multivesicular body protein 6)
- CHTOP (chromatin target of PRMT1)
- COASY (Coenzyme A synthase)
- CROCC (ciliary rootlet coiled-coil, rootletin)
- CTTN (cortactin)
- DNAJC4 (DnaJ heat shock protein family (Hsp40) member C4)
- DTNB (dystrobrevin beta)
- EHMT1 (euchromatic histone lysine methyltransferase 1)
- EIF3M (eukaryotic translation initiation factor 3 subunit M)
- EIF4EBP1 (eukaryotic translation initiation factor 4E binding protein 1)
- ELAVL4 (ELAV like RNA binding protein 4)
- EPS8L2 (EPS8 signaling adaptor L2)
- ERAL1 (Era like 12S mitochondrial rRNA chaperone 1)
- FAM149B1 (family with sequence similarity 149 member B1)
- FGF5 (fibroblast growth factor 5)
- GABRR2 (gamma-aminobutyric acid type A receptor subunit rho2)
- GDI2 (GDP dissociation inhibitor 2)
- GHR (growth hormone receptor)
- GJB5 (gap junction protein beta 5)
- GPX1 (glutathione peroxidase 1)
- GRID2 (glutamate ionotropic receptor delta type subunit 2)
- GRN (granulin precursor)
- HAND2 (heart and neural crest derivatives expressed 2)
- HDAC6 (histone deacetylase 6)
- HDGFL3 (HDGF like 3)
- HEMK1 (HemK methyltransferase 1, mitochondrial release factors N(5)-glutamine)
- HERC6 (HECT and RLD domain containing E3 ubiquitin protein ligase family member 6)
- HGD (homogentisate 1,2-dioxygenase)
- HLA-B (major histocompatibility complex, class I, B)
- HLA-DMA (major histocompatibility complex, class II, DM alpha)
- HLA-DOA (major histocompatibility complex, class II, DO alpha)
- HLA-DRB6 (major histocompatibility complex, class II, DR beta 6 (pseudogene))
- IKBKB (inhibitor of nuclear factor kappa B kinase subunit beta)
- IKBKE (inhibitor of nuclear factor kappa B kinase subunit epsilon)
- KAT7 (lysine acetyltransferase 7)
- KAZN (kazrin, periplakin interacting protein)
- LAMA3 (laminin subunit alpha 3)
- MNAT1 (MNAT1 component of CDK activating kinase)
- NPRL2 (NPR2 like, GATOR1 complex subunit)
- NREP (neuronal regeneration related protein)
- NRF1 (nuclear respiratory factor 1)
- NTRK2 (neurotrophic receptor tyrosine kinase 2)
- OR10J1 (olfactory receptor family 10 subfamily J member 1)
- PLS1 (plastin 1)
- PRKACA (protein kinase cAMP-activated catalytic subunit alpha)
- PRY (PTPN13 like Y-linked)
- PSMG1 (proteasome assembly chaperone 1)
- RAB27A (RAB27A, member RAS oncogene family)
- RAI14 (retinoic acid induced 14)
- RBM15B (RNA binding motif protein 15B)
- RPS6KA1 (ribosomal protein S6 kinase A1)
- RRP8 (ribosomal RNA processing 8)
- SDHB (succinate dehydrogenase complex iron sulfur subunit B)
- SGF29 (SAGA complex associated factor 29)
- SH3BP5 (SH3 domain binding protein 5)
- SLC5A6 (solute carrier family 5 member 6)
- SMNDC1 (survival motor neuron domain containing 1)
- SNCA (synuclein alpha)
- SOCS2 (suppressor of cytokine signaling 2)
- SORBS3 (sorbin and SH3 domain containing 3)
- THAP11 (THAP domain containing 11)
- TLE1 (TLE family member 1, transcriptional corepressor)
- TMEM258 (transmembrane protein 258)
- UBE3C (ubiquitin protein ligase E3C)
- ZMYM2 (zinc finger MYM-type containing 2)
- ZNF79 (zinc finger protein 79)

Gene list: CPC013 ASC 24H-s1175-10.0
